Organism: Mus musculus
Source: Enrichr library RNAseq Automatic GEO Signatures Mouse
Set type: genes differentially expressed between conditions of a GEO RNA-seq study

Up-regulated or higher (250):
Slc3a1, Tacr1, Tmem86b, Mep1a, Epha1, Cnksr1, Fmnl1, Gm15737, Smpd2, Tldc2, Zfp46, Ngef, Myo1a, Kctd2, Saa2, Cyp2d9, Tcf7, Mt1, Meis1, Fam98c, Lrrc49, Ptk6, Fbxo6, Pex19, Hectd3,
Rarres2, Fst, Apoa1, Rnf13, AIM1, Cxcr6, Rbsn, Kmt2b, Jak2, Itpripl2, Hacl2, Zscan29, Neurl3, Ryr3, Rbm24, Cd27, Dennd5b, Zbtb18, Arhgap25, Il16, Gpc3, Slc49a3, Tmem243, Cflar, Adgrd1,
Saa1, Calcb, Thnsl2, Ncf1, Gm21769, Mob3c, Slc13a2, Clca4b, Zc3h3, Pi15, H2-T25, Nat2, Zfhx4, Osbpl11, Klhl23, Col6a4, Phldb1, Cfb, Msln, Akr1c14, Bid, Gm15542, Igsf6, Aebp1, Ctla2a,
Tob2, Dock2, Gan, Nr1h3, Fhit, Pura, Dnajc5, Tmem150b, Cipc, Mroh6, Bmp1, Epb41l3, Impact, Lpin3, Cd226, Alox15, Ifitm10, Igfbp5, Ush1c, Syndig1, Slc22a21, Cyp4f14, Mt2, Tubal3, Anxa7,
Erlin1, Kif21b, Anpep, Tmem144, Rab4a, Nova1, Tle3, B4galnt3, Dtx1, Arhgef2, Arhgap45, Upk1a, Relb, Megf6, Cobl, Tbc1d10c, Tgtp1, Ikbke, Il33, Rab3il1, Npnt, Rel, Rasa3, Cyp2d12, Ankrd44,
Skap1, Cyp2d40, Mcpt2, Ifngr1, Il18rap, Plscr4, Bend7, Naprt, Neurl1b, Cracd, Wt1, Ranbp10, Gmip, Lrat, Slc6a20a, Eps8l2, Plcd1, Zfp385a, Cds1, Slc22a4, Tgm5, Coch, Sigirr, Acvr1c, Abcc9,
Apod, GM11032, Lgals8, Parp4, Nckap5, Arhgdib, Stap2, Zfp521, Zmiz1, 2810459M11Rik, Adgrl3, H2-M2, Pgpep1, Prickle4, Fahd1, Ctxn1, Il18r1, Mllt10, Tpk1, Cck, Ccdc116, Ccr7, Irak2, Slc2a4, Gata5,
Cd209a, Ccdc187, Tmem151a, Ncoa1, Gna11, Dpp4, Shpk, Bmper, Cndp2, Flacc1, Nat8f4, Ankrd40cl, Myo1g, Rbm25, Il10ra, Itgb2, Cnih4, Thra, Stmnd1, Rspo1, C2, Snta1, Tubb6, Phgr1, Igsf9,
Cyp2d41-ps, Plekhg6, Cfh, Nherf4, Treh, Prg4, Gramd1b, Lrp4, Cyp2d26, Ikzf1, Tmod1, Rbm3, Msra, Erbin, Dgkq, Per1, 4833420G17Rik, Atg16l2, Itgb7, Enpep, Hr, Lvrn, Slc2a9, Slc39a14, Cass4,
Rgl1, Klhl4, Slc12a6, Mcpt1, Arl2bp, Pgbd5, Rab3b, Atat1, Prrt1, Ccr9, Cimap1b, Lyve1, Igfbp6, Selplg, Cyp2d34, Drc8, Mov10, Rpl19-ps11, Asb1, Tef, Bnc1, Vwa2, Cd247, Plcb3, Slc16a5

Down-regulated or lower (250):
Mgat4a, Enpp6, Gpr180, Ctsl, Ergic1, Morc4, Gm12551, Zbp1, Mmp15, Cars1, Rab25, Copz1, Por, Vip, Fam13a, Rap2a, Tmed3, Pdia3, Ndufaf7, Ttc39b, Calr, Lrriq3, Bex3, Sdf2l1, Fam114a1,
Endod1, Prcp, Edem2, Hdac1, Tmem92, Nedd9, Slc66a2, Rnf225, Entpd4, Sh2d7, Tmbim4, Ssr3, Tmem106c, Lgals3bp, Lrrc66, Cope, Ephb2, Agbl2, Cep41, Macc1, Jun, Serp1, Rep15, Gpr20, Xbp1,
Tmed2, Ppy, Wfdc18, Mcfd2, Chid1, Oas1a, Mogs, Ssr2, Plvap, Lmf1, Vill, Ppib, Ly6g6f, Gmds, Creld2, Spcs2, Mup-ps23, Scnn1b, Prkcsh, Ggcx, Gstt2, Bet1, Rundc3b, Sh2d6, P4hb,
Guk1, Cbfa2t3, Lpcat4, Smox, Foxa3, B4galt4, Manf, Map7, Mien1, Sec61a1, Dagla, Celsr1, Cyp2c55, Sptssb, Serinc2, Pomt2, Nkpd1, Rgl3, Asns, Gorasp2, Hyou1, Smpdl3a, Cyb561, Proc, Fam174b,
Ppm1h, Kdelr2, Wdr90, Saraf, Spdef, Sec22b, Slc2a10, Ctsz, Azgp1, Fndc3b, Isoc2b, Fxyd3, Tmsb10, Zfand5, Gstk1, Fkbp11, Galnt12, Sec11c, Uggt1, Dmp1, Ppif, Tvp23b, Tmem45a, Pdia4, Stk17b,
Osbpl9, Pomgnt2, Crlf1, Pdia6, Syvn1, Erln, Cdk5rap3, Stard10, Mapk13, Slc35b2, Prkrip1, Insig1, Rpn2, Nt5dc2, Ces2a, Spns2, Slc46a1, Spef1, Cpne2, Avil, Pex6, Upb1, Herpud1, Hapln4, Fam3d,
Pdia5, Rpn1, Vkorc1, Stk38l, Gde1, Abcb9, Ly6c2, Tmem248, Ddost, Snd1, Uso1, Ssr4, Fut1, Tmed9, Eri1, Abhd17b, Gmppa, Surf4, Selenof, Slc22a23, Smco4, Ppp1r3b, Tspan3, Hk2, Bkgd,
Strip2, B3gnt9, Slc10a7, Klf6, Tm9sf4, Ffar4, Hspa5, Mydgf, Chpf, Galntl6, Kcnk1, Smim33, Golt1b, Stc2, Dad1, Hsp90b1, Rgs13, Fam3b, H2bc6, Tspan1, Cldn23, Mmp28, Fkbp2, Ceacam1, Golph3,
Ighv1-9, Apeh, Tspan6, Adam15, Tmed10, Pcyox1l, Bglap3, Yipf3, Trpm5, Akr1b8, Tram1, Aldh18a1, Selenbp2, Mecom, Gm20422, Rbp4, Slc39a11, Igkv8-24, Tmed4, Srpra, Impdh1, Rdh16, Krtcap2, Galk2, Dmbt1,
Tnfrsf23, Tgoln1, Ca11, H13, Sil1, P2rx4, Carhsp1, Pyy, Selenom, Rpgrip1l, Tle4, Rab3d, Arel1, Naglu, Pla2g10, Stk39, Gch1, Etv5, Lbh, Rsad2, H2-Q1, Slc31a1, Adipor2, Pik3r5, Cgref1

Gene list: Absolute Gut Varies Predicts GSE104871 3
Study: GSE104871
